Overcoming Wee1 Azd1775 Ovcar8 GSE141990 1
Homo sapiens, Enrichr library RNAseq Automatic GEO Signatures Human

Study: GSE141990
Set type: genes differentially expressed between conditions of a GEO RNA-seq study

Up-regulated or higher (250):
AASDH ABCB4 ABCB8 AC027612.6 ACP5 ACTC1 ACTR3C ADCK5 ADGRL3 AFAP1L1 AFP AGAP6 AHCYL2 ANKRD2 ANXA8 ANXA8L1 ANXA9 APOE ARFGEF1 ARHGAP42 ARL4D ARTN BBS7 BIRC5 BMS1P2
BORA C4orf33 C8orf88 CA13 CALB1 CALM3 CALR CALU CAPN3 CAPN5 CCNA2 CD274 CD74 CDK5 CDR2L CGB8 CHN1 CHRNE CIBAR1 CLIC2 CNTRL COL8A2 COX6C CPLANE1 CPSF1
CRYBG2 CSPG4 CSTF2T CYP27A1 DAB2 DALRD3 DCAF13 DECR1 DEPP1 DES DNAJC15 DPYD DRP2 E2F5 ECM1 EFR3A ELMOD2 ELOC ELOVL6 EMC2 ENO2 ENY2 EPB41L3 EPS8 EPS8L2
ESRP1 ESRP2 ESYT2 ETFDH EVPL EXOSC4 FABP5P7 FAM114A1 FDXR FGFR3 FGGY FKBP2 FSCN1 FSTL3 FTSJ1 GAB2 GBE1 GFUS GGH GGT1 GNGT2 GOLGA4 GPR132 GPR78 GPSM3
GPX3 GSTK1 GYS1 H3-3B HECW2 HES5 HHIPL2 HOXB13 HPS1 HSF1 HSPB2 IMPA1 ITGA3 ITGAE ITGB2 JADE1 JARID2 KCNK5 KITLG KLHL30 KRT81 LARP1B LARP7 LHFPL2 LLGL2
LRP12 LRRC61 LUM LY6K LYL1 MANF MAP1A MAPK8 MARCO MBIP MEF2C MFAP5 MGLL MISP MKRN1 MRPL13 MRPL58 MXRA7 MYL6B MYO7B MYOM3 NBN NDUFB9 NPR2 NRK
NRXN2 NUDCD1 NUDT6 OPN1SW OR2W3 PALLD PARG PARVG PDGFC PDLIM3 PGBD1 PIK3AP1 PIP4P2 PITPNM1 PLCB4 PLEKHA5 PLVAP PLXNA2 PODXL POLM POLR2B PPFIA2 PRKAG2 PRMT9 PRRX2
PTDSS1 PTGES PTPN20 PXDNL RAB3D RALBP1 RARB RASGEF1A RBIS RBM24 RCN3 RNF123 RP11-294O2.1 RP11-515E23.1 S100A2 SAMD11 SAP30 SARDH SCARB2 SCIN SDC2 SELENOW SEPTIN9 SERF1B SGMS1
SHARPIN SLC15A3 SLC39A4 SLC4A2 SLC4A4 SLC67A2 SLCO1B3 SNCA SPC24 SPTBN2 STARD3NL STAU2 STRIP2 TBC1D31 TCEA1 TGM1 TIMP4 TINAGL1 TIPE1 TMED1 TMEM40 TMEM64 TMSB10 TONSL TOP1MT
TRABD2A TRIM58 TRIM6 TRIM71 TROAP TRPC4 TSPYL5 UBE2H UBE3C UFSP2 UNC13D UQCC3 UQCRB VIRMA VPS13B VSIR VWA1 WI2-1896O14.1 WWP1 ZDHHC18 ZFPM2 ZKSCAN7 ZNF485 ZNF568 ZNF660

Down-regulated or lower (250):
ABL1, ABL2, ACADSB, ACSS1, ADCY1, ALDH3A2, ALDH5A1, ANKRD13B, APOLD1, ARFGEF3, ARHGAP29, ARHGAP44, ARHGEF4, ARL4C, ASTE1, ATIC, ATP8B1, BBC3, BCL11B, BEX1, BICDL1, BP-21201H5.1, BRD3, BTBD3, C14orf132,
C1orf198, C9orf40, CACHD1, CAMK2B, CAMSAP3, CBX6, CCDC92, CCN2, CCPG1, CDC42EP3, CELF4, CEP15, CHDH, CLIP4, CNIH3, COL14A1, CPT1A, CRACDL, CREG1, CXCL16, CYFIP2, DAAM2, DHTKD1, DLL1, DMRT3,
DUSP6, E2F2, EAPP, EDEM3, EDNRA, ELFN1, EPCAM, EPHA10, EPHB1, FAM111B, FAM120B, FAM120C, FAM43A, FLT3, FOXD2, FOXL1, FOXL2, GALNT14, GAS1, GCC1, GINS2, GLB1L2, GLE1, GLO1, GNG4,
GPAT3, GPC4, GPD2, GPRIN1, GSE1, GUCY1A2, H2AC13, H2AC16, H2AC18, H2AC19, H2AC21, H2AC4, H2BC10, H2BC11, H2BC12, H2BC12L, H2BC14, H2BC21, H3C11, H3C12, H4C1, H4C16, HCN4, HINT3, HLF,
HMX2, HOXA4, HOXB7, HOXB9, HOXD1, HSP90AA1, ID4, IDUA, IL17RA, IL17RB, INSR, ITPRIPL2, ITSN2, KDSR, KIF26A, KIF3C, KLF4, KLF6, KLHL24, KLHL42, KMT5B, KRT8P12, LONRF2, LPAR1, LPIN1,
LRATD2, LRP5L, LRRC37A4P, LSM14B, LURAP1L, MAGEH1, MAP3K5, MAP6, MCM6, MINAR1, MSX1, MTARC1, MYLK4, MYOM2, MYRIP, NALCN, NALF1, NALF2, NATD1, NAV2, NEDD4L, NEK9, NEURL3, NFE2L3, NGFR,
NKD1, NMI, NRARP, NXPH4, ONECUT2, PARD3B, PARN, PDPN, PFKFB2, PHACTR2, PIGX, PLEKHA1, PMP22, POLA1, PPM1D, PRRC2B, PSG9, PTGR3, QTMAN, RASEF, RETREG1, RFXAP, RGS12, RGS7, RIBC2,
RIMKLA, RIMS1, RIPK4, RMI1, RNASEH2B, RNF144A, RNF144B, RNF146, RNF169, ROR1, RPL12P38, RRAGC, RUBCN, S1PR1, SH3GL2, SHC3, SLC16A9, SLC30A3, SLC47A1, SLC49A4, SLC9A7, SLFN13, SLIT2, SLIT3, SNCB,
SNTB1, SNX18P3, SOD2, SOX1, SOX30, SPATA31H1, SPIRE2, SPPL3, SPSB1, SRGN, SSH2, ST3GAL1, STRBP, STX6, SUSD6, SYNJ1, TBC1D30, TBCEL, TBX3, TDRD10, TDRP, TFAP2C, TGIF2, TICRR, TMCC3,
TMEM158, TP53, TRIM25, TRIM9, TSHZ1, TWIST2, TXNRD3, ULBP1, UNC5A, USP31, USP37, UXS1, VIPAS39, WEE1, XXYLT1, ZBTB43, ZFYVE28, ZNF2, ZNF319, ZNF354A, ZNF354C, ZNF362, ZNF395, ZNF512, ZNF704
